DCTD
Homo sapiens, Harmonizome dataset CM4AI KOLF21J CRISPRi Gene Perturbation Atlas

dCMP deaminase. The protein encoded by this gene catalyzes the deamination of dCMP to dUMP, the nucleotide substrate for thymidylate synthase. The encoded protein is allosterically activated by dCTP and inhibited by dTTP, and is found as a homohexamer. This protein uses zinc as a cofactor for its activity. Two transcript variants encoding different isoforms have been found for this gene. [provided by RefSeq, Jul 2008] (NCBI Entrez Gene Database, 1635)

Set type: gene perturbation
Association: gene-gene perturbation associations by differential expression of gene A following perturbation of gene B
Measurement: gene expression by RNA-seq

Increased expression (227):
PDE6A, KCNJ9, APOA2, C6orf58, LILRB3, SIGLEC1, ADH1A, DIRAS2, SHCBP1L, MYOM2, ARSF, CLEC19A, UNC13C, STAM2, NPAP1, FGD2, ZNF503, COLEC10, ROBO4, ALOX15, GNLY, FGL2, SLC35G5, ASMT, ADAMTSL5,
NOTUM, ALDH8A1, TECTA, DDX53, LEP, KRTAP12-1, PRSS21, NPR3, G6PC2, FXYD2, CD34, PMCH, XAGE3, CACNG1, USP50, C9orf152, KHDC3L, OCM2, MEIKIN, FAM110D, MYL7, STEAP4, NWD1, PITX1, LILRA6,
OR9H1, PROP1, GPX6, GPR35, ADGRG7, OR1C1, GPR37L1, OR51M1, KCND3, VSIG2, GATA1, RAG1, MYL11, CIMIP2A, WASL-DT, LOC122526780, LOC124904542, LY6L, CHCT1, GARIN1A, SPDYE9, CCDC187, VEGFD, SYT15, MROH5,
CFAP52, HPR, ITK, RHOXF2, KLHL33, ACOT1, RLBP1, TBX20, SYCP1, P2RY8, MS4A6E, AMHR2, DMBX1, ASIC3, NPIPB8, GDF9, OOSP1, ALG10B, PTCHD3, PGLYRP2, GLIPR1L2, MYOC, APOBEC1, ABCC9, MORC1,
CYP1A1, RNASE10, SLC6A13, CD244, TRIM55, FOXE1, CLEC18C, ISLR, TEKT2, RETNLB, BTNL3, CST4, PCDHGB4, PCDHGB7, GAL3ST2, FNDC1, FNDC9, TMEM132D, KCNK4, BRDT, LYPD2, KISS1, PPP1R14C, PATE4, LHX2,
PSG6, GPR146, DRC7, SLC18A3, GOLGA8H, GOLGA8R, RIIAD1, OR52N2, IBSP, MAGED4B, ANKRD55, KLK15, KLK11, SST, SAMD7, TBX1, CALR3, PRR35, SLCO2B1, ITGB2, TRHR, TBC1D26, RP1, GH2, IL37,
GPRC5A, XCR1, C5AR2, FRMPD1, GRAPL, ADGRF5, POTEJ, SLX1A, POTEC, OR51I2, PMP2, AMER2, TBPL2, ERMN, CPO, CLEC2A, HSPB7, STOML3, ACSM1, CEACAM20, PLXNA2, OSBPL1A, XPO1, B4GALT6, SFN,
GJA4, TMEM52, IAPP, AKAP19, DYDC2, PPP1R3B, TTC23, TSPAN8, KCNT2, NCOA2, ROR2, MAD1L1, NPIPA1, UNC5CL, CYP2B6, DCAF16, MAP3K2, SYT6, GUCY1A1, GALNT9, XRCC1, AIG1, LAPTM4B, EIF4A3, WIPF1,
CLCF1, NTRK2, FZD3, PHF19, SDHD, GNB2, GOLGA3, ING4, MBD2, NAP1L2, BRD7, INPP4A, POLQ, GNPAT, PGCKA1, PHC3, ZNF155, TRPM4, FMNL3, EHBP1L1, PES1, MRAS, NMT2, SMTN, GNGT1,
MRPL33, HSPA14

Decreased expression (111):
AGER, TNFRSF13C, HPCAL4, SNRNP48, SPDYE12, SCT, IL15RA, SNU13, DNAH2, SLC26A3, TMEM106A, C17orf107, SLC11A1, GJA5, ARHGAP20, ZNF703, BTLA, UPB1, KCNRG, OR2AG2, PSD2, THSD1, TTLL2, KCTD4, ST18,
SFTPB, DIRAS3, LCP1, ABHD1, TANC2, TMPPE, CLDN16, MUSTN1, AKR7A3, PARVG, PDCD1LG2, GTF2A1L, KCNN4, LEF1, THTPA, HTR1E, TDRD12, VWCE, GABRB2, NUP98, KLRB1, MYOZ1, ACTB, RAB24, MBNL2,
CCDC183, DAZAP2, C2CD4C, CDC6, TMEM185A, MAP10, INO80B, CASZ1, SOD2, MYL12A, WDR31, PDSS2, DCTD, PRSS3, CDH26, B2M, ITGA9, BTBD1, DDA1, CMBL, PTGDS, RGS22, NEU1, ATP13A3, GARIN1B,
RASD1, WARS2, COIL, TOGARAM1, CDC20, DENND4C, PHKA1, ZNF408, BNIP3L, WAC, NCAPG, INMT, COPS7B, MAPK6, GNAQ, PDCD10, CDK11B, RPL37, VIPAS39, ZNF106, SERF2, SAMD14, GABRE, ZBTB14, SYT17,
H2AZ2, SLC35D1, GALK1, FANCF, TFAP2E, ACTN4, TLE1, EFCAB6, RASGRP4, HHAT, ERCC6
